Gene list: Ouabain (Octahydrate)_SW 1088
Species: Homo sapiens
Database: Harmonizome dataset Tahoe Therapeutics Tahoe 100M Perturbation Atlas
Description: Ouabain (Octahydrate) perturbation in SW 1088 cell line (Tahoe Therapeutics)
Set type: drug perturbation
Association: gene-drug perturbation associations by differential expression of gene following drug perturbation
Measurement: gene expression by RNA-seq

Increased expression (100):
CXCL8, TGFBI, IGFBP3, ATP13A3, IL6, EXT1, VEGFA, TRIO, KYNU, NAMPT, HIPK2, CADM1, AGAP1, PTPN12, RUNX1, RNF145, EGFR, FNDC3B, PTK2, SNX13, ANXA5, TNS3, CALD1, TNIP1, MKLN1,
NUP58, PRRC2C, VEGFC, B2M, SRPK2, CYLD, MSN, ANKRD11, ERRFI1, ARRDC3, PARD3, ITGA2, PRKCA, CDH13, PTGS2, NRXN3, GLS2, TFPI, ASCC3, CUL3, COL5A1, TAX1BP1, HDAC9, TOP1, KPNA4,
JMJD1C, SERPINE2, RND3, ATRX, TTC3, ELL2, JARID2, TEAD1, CCNL1, LAMB1, IGF2BP2, MYH9, HIF1A, AHR, ARIH1, SLC4A7, SMAD3, CALR, ERBIN, MAML2, NAV2, SEC24B, SOD2, PGK1, CARD16,
ARHGAP24, WAC, PDIA6, HIVEP2, FRMD4A, ZFAND3, DDX5, INSIG1, NPM1, CNOT4, IFIT2, MRTFA, MAP4, EIF2A, THOC2, NEDD4L, ASH1L, F3, SAMD4A, MCTP1, DCBLD2, LOC102724023, STK17A, FNIP1, KDM6A

Decreased expression (100):
GAPDH, HSPA5, HSP90B1, LOXL2, HLA-C, CANX, PTMA, OGA, TMSB10, MAP1B, HOOK2, LOC112694756, ANXA2, SPARC, PRSS23, GFPT1, COL1A2, P4HA1, SCD, ITGA5, CCNI, SRP54, LMAN1, ARF1, COG5,
HDLBP, MYOF, ERO1A, SERPINE1, SPTBN1, ANO6, HM13, RSAD2, TENT5A, P4HA2, CAVIN1, SDC4, EIF1, MEF2A, CDH11, RABGEF1, GNAS, TOP2A, TFG, MMP14, NALF1, FUS, PRRC1, HMGB1, USP37,
HLA-A, PTGES2, STC1, TUBB, DDIT4, SEPTIN2, MXI1, LTN1, THY1, WASF2, SKIC3, PCM1, CLIC4, RPN2, VDAC1, MARCKS, SSR1, HMGB2, AKAP9, PJA2, KLHDC10, SRGN, DKK3, ANKIB1, RAB10,
RPL28, AP3B1, BHLHE40, TPX2, EIF2AK3, NT5C3A, PDE10A, SEC31A, GNAI3, TM9SF3, UBC, BRWD3, PMM2, ANGPTL4, SUCO, CD55, CD99, NABP1, NT5C2, NAV1, SCARB1, AP3S1, TNFRSF10B, ITGA3, TUBA1B
